Organism: Homo sapiens
Source: Enrichr library Drug Perturbations from GEO
Set type: genes differentially expressed after treatment with a drug or compound
Resource: http://www.ncbi.nlm.nih.gov/geo/

Up-regulated or higher (266):
MED24, SEMA3C, KRT13, LOC100128737, GDPD3, NGF, MARS2, DENND6B, PDE2A, KCNN4, EFL1, P2RY2, ACSS2, TLCD1, ELOVL7, FOSL1, ABLIM1, HOMER3, CLMN, CD151, CA12, MLPH, AKR1C3, SFXN4, GPX3,
FERRY3, SRPX, PLPP2, ETNK2, THBD, LDAF1, ANOS1, ADAM15, ADSS1, P2RY11, SNORA21, POPDC3, OSR1, CLIC3, DKK1, SULF1, SEMA3B, LOC284837, CTSD, PNPLA3, G0S2, DOCK11, ESF1, TMEM91, PI3,
IGFLR1, NGEF, ABTB3, TMEM154, DCBLD1, CHST7, PLEKHA2, AGTRAP, LOX, RRP9, SHLD1, TINAGL1, ARHGEF28, AKR1C1, FTH1P5, FXYD3, G6PD, IDH2, FADS1, COMTD1, CLMB, ADAMTSL3, LYPD3, NSDHL, HOMER2,
RYR1, CD14, SERPINE2, IFITM10, HPDL, SPRR1A, CISD3, NOXO1, NUDT18, CRLF1, MAMLD1, TMEM52, H1-4, IGFBP2, GADD45A, PRR15, MAPK13, CYP4F11, CA9, PCSK1N, S100A3, SLC25A15, UPP1, CA2, CLDN7,
MAOA, RHOD, TMEM40, COL16A1, KIF26A, MALL, EGFL7, SLC68A1, PADI3, TM7SF2, RAET1E, KRTDAP, MELTF, MATK, KRT6B, ULBP2, CAMP, LYPD5, ARHGAP45, TMTC1, KLK5, MYL5, STK39, LOC100508342, CALML3,
ANKRD39, AIFM2, LHFPL2, TMEM38A, FAM86C1P, FABP5, LSS, IRS1, H1-3, PNLIPRP3, NTHL1, MIR100HG, ZDHHC23, ADIRF, ELMO3, PLCD4, MPND, ELAPOR2, FTH1, SRM, PAQR7, PTGES, LOC654342, GAMT, FBLIM1,
CLTB, MIR31HG, DUSP10, ADCK1, IL15RA, PCYT2, TMPRSS4, NKIRAS1, SPRR1B, MIX23, CDA, UCA1, ITGB6, PSEN2, ARHGEF16, TPD52L1, RAC3, PLA2G10, PRKCQ, C1QTNF5, FOCAD, CREG1, ARHGEF37, TSPAN1, SLC37A2,
PORCN, EPHB6, NIBAN1, LOC101927746, ABLIM3, ALDH3B2, AQP3, LGALS7B, PRSS3, LOC100134445, ROM1, HR, DKFZP586I1420, KLK6, GLDC, MREG, FOXQ1, YRDC, KRT16, TPST1, CAPNS1, CIB1, SERPINB1, BOLA2, AHNAK2,
MVP, ADGRE5, ABHD14A, FOS, ZNF185, CAVIN2, PRR5, LOC100507375, TCF15, SULT1A1, S100P, MFSD2A, CETN2, SLC25A13, NPTX2, LOC100509683, GLB1L2, MCRIP2, CGREF1, HRCT1, BGLAP, TUBA1A, SLPI, PTK6, ABCA7,
SLC67A1, GPRC5A, CYP24A1, HES6, MAL2, IGFBP6, NIPAL4, PRXL2A, TFRC, SULT1A4, HAUS7, STEAP3, EOMES, DNER, EHBP1, SERPINE1, SLC39A4, PIR, SFTPD, NCR3LG1, CD1D, PLA2G4A, MOCOS, RANBP1, MMP28,
CYSTM1, TFCP2L1, ERMP1, GJB5, YBX2, ATP6V0E2, CST6, CRABP2, TIMP4, CENPV, AKR1B1, SMIM10L2B, CFD, COPS8, KANK4, RAB26

Down-regulated or lower (333):
ABCA1, ABCG1, ADAMTS17, ADD3, AHCYL2, ANKH, ANXA6, APCDD1, APOBEC3B, APPL2, AQP1, ARHGAP11A, ARHGEF39, ARMCX1, ASPHD2, ATOSA, AXL, AZIN2, BASP1, BBS2, BCL11A, BNIP3L, BST2, BTN3A2, C11orf52,
C1orf226, C1QTNF1, C1QTNF2, C1R, C1S, C3, CABLES2, CABYR, CALCOCO1, CAMK2B, CARD16, CASP1, CBX7, CCDC3, CCDC80, CCL2, CCN1, CCN2, CCND2, CCNJL, CD24, CDC42EP3, CDK1, CDKN3, CENPE,
CFAP251, CHAC1, CHKB-CPT1B, CHST14, CHST15, CIMAP1C, CLDN1, CLIP2, CMPK2, COL18A1, COL4A1, COL4A2, COL5A1, COL5A2, COL8A1, CPA4, CRIM1, CRYL1, CTSV, CXCL14, CYBRD1, CYP1A1, DDX11L2, DDX60, DENND2B,
DEPDC1, DHX58, DLGAP5, DLL1, DNAJB4, DNMT3B, DTX3L, ECRG4, EDIL3, EDN1, EFHD1, ENTREP1, EPHA5, EPHA7, EPHB3, EPSTI1, ERAP2, ESPL1, ETAA1, F2R, F2RL1, FAM13B, FAM167A, FBLN5, FBN2,
FHDC1, FN1, FOXO6, FRMD5, G2E3, GABARAPL1, GADD45B, GALNT7, GAS6, GBF1, GBP3, GGT5, GJB2, GJB6, GOLGA8B, GPC4, H2AC6, H2BC11, H2BC12, H2BC12L, H2BC17, H2BC21, H2BC5, H2BC6, H3C10,
H3C2, HAUS3, HCAR3, HEG1, HERC2P9, HERC5, HLF, HMMR, HOGA1, HSPA13, IER3, IFI27, IFI35, IFI44L, IFI6, IFIT1, IFIT5, IFITM1, IFNK, IGFBP3, IGFBP4, IL12RB2, IL1R2, IL2RB, IL6,
IRF7, IRF9, ISG15, ITGA2, ITGAV, ITGB3BP, ITGB4, JAG2, KCNE4, KCNJ2, KDR, KIAA0040, KIF11, KIF14, KIF15, KIF18A, KIF20A, KLF10, KLHL25, KRT15, KRT32, KRT80, KTN1, LAMA5, LAMP3,
LHFPL6, LIMCH1, LINC00324, LINC01002, LIX1L, LOC100288693, LOC100506834, LOC100506870, LOC100510649, LOC441124, LPXN, LRIG3, LTB4R, LTBP1, LXN, LY6E, MAGED1, MAML2, MAN1A1, MARCHF4, MATN2, MEST, MET, MFAP2, MFAP5,
MIRLET7D, MKI67, MMP2, MOXD1, MRAP2, MRGPRX3, MTERF2, MX1, MYL9, MYO1C, NEURL1B, NINL, NMI, NTF4, NTM, NTN4, NUF2, OAS1, OAS2, OAS3, OLFML2A, PABIR2, PAG1, PAMR1, PARP12,
PARP14, PARP9, PAX6, PBXIP1, PCDH7, PCDHGA11, PDGFC, PHLDA1, PILRB, PKD1P1, PLK2, PLSCR4, POGLUT3, POLR3GL, PPM1M, PRSS23, PSMB9, PTPRG, PTPRO, RAB31, RAB42, RAD51AP1, RARA-AS1, RASA1, RASSF10,
RERG, RHOBTB2, RIGI, RPS6KC1, SALL2, SASH1, SCARA3, SCEL, SCN4B, SELENOM, SERPINB2, SERPINF1, SERPINF2, SERTAD4-AS1, SFTA1P, SGK3, SGSH, SHFL, SLC26A2, SLC2A10, SLC2A3, SLC6A9, SLC7A11, SLC7A8, SLCO2A1,
SLCO3A1, SMAD3, SMARCA1, SMO, SMOC1, SNX30, SORL1, SP110, SPARC, SPIN4, SPINK6, SPRY2, SSBP3, ST3GAL5, STAT1, STAT2, STAT6, STC2, STING1, SUSD2, SYNE3, TAP1, TAPBPL, TCEAL9, TCF7L1,
TDRD7, TGM1, THAP1, TIAM1, TMEM263, TMEM61, TNC, TNNC1, TNS1, TNS2, TP73, TRAM2, TRIM21, TTC32, TTYH3, TUBG2, UBE2L6, UBE2Q2, UCP2, UGCG, ULK1, ULK2, USP18, UTRN, VANGL2,
VAV3, VSIG10L, ZBED3, ZMYM1, ZNF217, ZNF532, ZNF559, ZYG11B

Set: alfacalcidol 5282181 human GSE15947 sample 3363
Study: GSE15947
